# Progesterone

Organism: Homo sapiens
Source: Harmonizome dataset DeepCoverMOA Drug Mechanisms of Action
Set type: drug perturbation
Association: gene-small molecule associations by differential expression of gene following small molecule perturbation
Measurement: protein expression by mass spectrometry

A C21-steroid hormone in which a pregnane skeleton carries oxo substituents at positions 3 and 20 and is unsaturated at C(4)-C(5). As a hormone, it is involved in the female menstrual cycle, pregnancy and embryogenesis of humans and other species. (Chemical Entities of Biological Interest Ontology, CHEBI_17026)

High expression (100):
- RGN (regucalcin)
- PCLO (piccolo presynaptic cytomatrix protein)
- HMGCR (3-hydroxy-3-methylglutaryl-CoA reductase)
- CYP24A1 (cytochrome P450 family 24 subfamily A member 1)
- SQLE (squalene epoxidase)
- INPP5J (inositol polyphosphate-5-phosphatase J)
- PTMA (prothymosin alpha)
- HMGCS1 (3-hydroxy-3-methylglutaryl-CoA synthase 1)
- SCD (stearoyl-CoA desaturase)
- COQ4 (coenzyme Q4)
- ENO1 (enolase 1)
- DNAH8 (dynein axonemal heavy chain 8)
- RWDD1 (RWD domain containing 1)
- FGFBP1 (fibroblast growth factor binding protein 1)
- PRDM16 (PR/SET domain 16)
- SLC38A2 (solute carrier family 38 member 2)
- MT-ATP6 (mitochondrially encoded ATP synthase 6)
- CD63 (CD63 molecule)
- FDFT1 (farnesyl-diphosphate farnesyltransferase 1)
- ZNF696 (zinc finger protein 696)
- PCSK9 (proprotein convertase subtilisin/kexin type 9)
- NOTCH3 (notch receptor 3)
- PAIP2 (poly(A) binding protein interacting protein 2)
- TPM4 (tropomyosin 4)
- APOB (apolipoprotein B)
- IDI1 (isopentenyl-diphosphate delta isomerase 1)
- MSMO1 (methylsterol monooxygenase 1)
- CYP51A1 (cytochrome P450 family 51 subfamily A member 1)
- NOVA1 (NOVA alternative splicing regulator 1)
- RNF145 (ring finger protein 145)
- DHCR24 (24-dehydrocholesterol reductase)
- PTMS (parathymosin)
- CLNS1A (chloride nucleotide-sensitive channel 1A)
- E2F8 (E2F transcription factor 8)
- DHCR7 (7-dehydrocholesterol reductase)
- TANC2 (tetratricopeptide repeat, ankyrin repeat and coiled-coil containing 2)
- NDFIP1 (Nedd4 family interacting protein 1)
- NAP1L1 (nucleosome assembly protein 1 like 1)
- OSGIN2 (oxidative stress induced growth inhibitor family member 2)
- ANP32A (acidic nuclear phosphoprotein 32 family member A)
- RGP1 (RGP1 partner of RAB6A GEF complex)
- COQ5 (coenzyme Q5, methyltransferase)
- LPIN1 (lipin 1)
- CELSR2 (cadherin EGF LAG seven-pass G-type receptor 2)
- SATB1 (SATB homeobox 1)
- CDKN1C (cyclin dependent kinase inhibitor 1C)
- IMMP2L (inner mitochondrial membrane peptidase subunit 2)
- CCDC15 (coiled-coil domain containing 15)
- LMBRD1 (LMBR1 domain containing 1)
- HOXB4 (homeobox B4)
- RCN2 (reticulocalbin 2)
- SP110 (SP110 nuclear body protein)
- CYBA (cytochrome b-245 alpha chain)
- TCEA3 (transcription elongation factor A3)
- H3C15 (H3 clustered histone 15)
- PAH (phenylalanine hydroxylase)
- HPCAL4 (hippocalcin like 4)
- DDX60L (DExD/H-box 60 like)
- PDP2 (pyruvate dehydrogenase phosphatase catalytic subunit 2)
- MVK (mevalonate kinase)
- DRC4 (dynein regulatory complex subunit 4)
- SYNGAP1 (synaptic Ras GTPase activating protein 1)
- LDLR (low density lipoprotein receptor)
- UQCRH (ubiquinol-cytochrome c reductase hinge protein)
- DNAH9 (dynein axonemal heavy chain 9)
- PLAUR (plasminogen activator, urokinase receptor)
- GMCL2 (germ cell-less 2, spermatogenesis associated)
- PDCD4 (programmed cell death 4)
- ZNF449 (zinc finger protein 449)
- ACAT2 (acetyl-CoA acetyltransferase 2)
- PMPCA (peptidase, mitochondrial processing subunit alpha)
- LSS (lanosterol synthase)
- MVD (mevalonate diphosphate decarboxylase)
- SIMC1 (SUMO interacting motifs containing 1)
- RNF26 (ring finger protein 26)
- LAMA2 (laminin subunit alpha 2)
- SLC25A29 (solute carrier family 25 member 29)
- EPDR1 (ependymin related 1)
- HSD17B7 (hydroxysteroid 17-beta dehydrogenase 7)
- GXYLT1 (glucoside xylosyltransferase 1)
- MIPOL1 (mirror-image polydactyly 1)
- PLPP2 (phospholipid phosphatase 2)
- GKAP1 (G kinase anchoring protein 1)
- PTBP1 (polypyrimidine tract binding protein 1)
- TMCC1 (transmembrane and coiled-coil domain family 1)
- COQ6 (coenzyme Q6, monooxygenase)
- HDAC5 (histone deacetylase 5)
- BID (BH3 interacting domain death agonist)
- ZNF584 (zinc finger protein 584)
- VCAN (versican)
- ADCK5 (aarF domain containing kinase 5)
- ZNF146 (zinc finger protein 146)
- HERC4 (HECT and RLD domain containing E3 ubiquitin protein ligase 4)
- SC5D (sterol-C5-desaturase)
- KLHL15 (kelch like family member 15)
- TMEM135 (transmembrane protein 135)
- BCL6 (BCL6 transcription repressor)
- C15orf61 (chromosome 15 open reading frame 61)
- CLCN3 (Cl-/H+ antiporter 3)
- BMAL1 (basic helix-loop-helix ARNT like 1)

Low expression (100):
DIPK1B, ZNF446, EID2, IER2, KDM4C, NUDT12, SLC41A3, KLK6, CNNM1, TBC1D16, TTLL4, FXN, ITGB2, DNM1L, CALD1, IL10RB, ODC1, ZNF564, TFAP2C, RNASEH2C, SAYSD1, ANKRD18B, LZTR1, GRAMD2B, IFFO2,
MRAS, ARG2, ZNF227, S100A5, POLE4, ZRSR2, RCAN3, SLC43A2, ADIPOR1, GBA1, PLEKHG1, CREG1, UBE2E2, KCTD18, PPP1R14C, LGALSL, JPT1, CERK, NR1D2, ATL1, ZNF700, UPP1, NAGS, MRFAP1, TMEM179B,
NR3C1, TRIB3, KLC1, HTATIP2, ACTN4, RABEP2, DOLK, ABHD2, AFG1L, FYRD1, FYN, BRK1, SELENOF, AADAT, SOX12, MAGEA2, CETN1, CCNQ, ZNF580, MFAP3, DHRS3, FLYWCH1, DOHH, PRKD3, MCEE,
TCTN1, HECW1, ELL2, TIPIN, TOLLIP, ABTB3, CCDC57, CLCN2, LDHD, DBNL, ATP8B2, SMAD1, MDP1, BNIP2, PDIA4, ZNF503, CALB2, ABHD17C, FBXL8, NUS1, ERCC6, SLC16A6, ZNF7, TRHDE, FBXW9

Link: https://pubchem.ncbi.nlm.nih.gov/compound/5994
